# CPC006 A375 24H-arachidonyl trifluoro-methyl ketone-80.0

Organism: Homo sapiens
Source: Enrichr library LINCS L1000 Chem Pert
Set type: genes differentially expressed after treatment with a drug or compound
Resource: https://clue.io/

Up-regulated or higher (251):
ITPR1, LSM14A, EI24, TLL2, ZNF512B, IL27RA, DMWD, ENPP1, C6orf62, LAMB4, RREB1, RFC5, CAST, AKAP8L, TCP10L3, PTPRC, SUB1, CLN8, PIH1D1, LRPAP1, ATP1B1, SYTL2, ITGB3, NPEPL1, C1orf116,
SLC27A3, CMAS, SZRD1, MAPRE3, HSPH1, PPP1R14B, TM9SF1, SMPD1, TMEM230, DYSF, TMT1A, IFT74, MYCBP, JMJD7, MYOZ2, ITGA2B, NUDT21, MELK, BCL7C, HUNK, PATJ, LAP3, AKR1B1, NABP1, POLD4,
LHX1, ATP6V0A2, PAGR1, ARHGAP35, ELF5, ZNHIT2, IGHM, PTPRF, PAX4, TSKU, ARSD, CLIP1, TBC1D1, ZNF10, BTF3P11, CACNG4, OGT, NREP, REEP5, CACNA1I, APEH, FLRT3, JPT2, CCND1, P4HA2,
NPTN, HNF4G, RNF19B, NPTX1, ERG, WASHC3, HEMK1, PCNA, CCND2, AKR7A2, KCNQ2, MARS1, RPA1, ITCH, CEP104, H2BC8, TJAP1, FLJ42627, DNASE1L2, TAOK1, DICER1, WFDC8, APOE, SMNDC1, UTP14A,
ZNHIT6, DNAH6, VAMP4, COPZ2, PKLR, ATP5MJ, COPS7B, NPHP4, KERA, RGS9, AQP1, BRD3OS, CCKBR, ITGB1BP1, KCNQ1, RASL12, MPP3, ZNF783, ATOSB, COPS8, HAVCR1, NPAS1, SOS2, DYRK2, ATXN2L,
IER3, ITGBL1, RAD50, CALHM2, NRIP3, BSPRY, AKAP9, KHDRBS3, ODR4, RELB, SLC26A1, ABCD3, KLHL26, TAPBPL, ARHGAP19, ABR, YME1L1, HSP90B1, NOX4, CDC14B, COIL, TFAP2A, EPS8L1, RETREG2, HSPG2,
OR7A5, UBE2C, REG1CP, ZNF586, RRAGA, GTF2E2, TCP11L1, IPO7, TADA3, AOX1, PGGT1B, KCND3, C1QB, C1QA, APBB2, IQCH, BATF, NPR3, MAPK1IP1L, PLCB3, ITGB2, ITPK1, GAPDH, BAP1, LYST,
APMAP, INKA2, CDC40, HUS1, PMAIP1, LOX, L1CAM, GK2, CACNG5, KDM4A, NOS3, PRY, TAF1A, AP2S1, LAMA1, LMX1B, PNP, KAT7, PYY, IL6ST, LAMP2, FOXC2, GPR22, HLA-DRA, ELAC2,
DNMT1, CHMP6, ALDH3A1, CHD8, ABI2, OPRM1, AURKA, LOC145678, NPY, ACD, STUM, UGCG, CRYGB, ADAMTS7, EN1, ZNF33B, TGFB2, CCR9, FAM149B1, NRIP2, EPHX2, ADAM11, PTK2B, AASS, THY1,
MSX1, TAF4, ZC3H7B, ARHGAP33, FNBP1, PHGDH, DTNA, ADD3, BTBD3, GAS8-AS1, NPM1, HOMER2, MLEC, CLCNKB, DLGAP4, SPAG7, KCND2, ZFAND5, OTUB1, REEP4, SMYD3, GLRA3, H2BC4, MTCL1, AFF1,
CDC27

Down-regulated or lower (114):
CTDSPL HGS RAC2 ERG28 GGA1 CSF1 ALDH3B1 ADO EHBP1 DDR1 ATP5MJ DYNLL1 CALM1 CSNK2A1 CMAHP CENPM CBX1 TMCO1 AHR HLA-DRA CD86 BABAM2 CSPG4 ETFB NIBAN1
ATF7IP ITGAE KDSR EBP AKAP10 CCL13 JUN CAPRIN2 ELK1 CCN2 ATF6 TLE1 BGN CEP83 GUK1 BCAT1 CDC34 COPB2 DUSP3 GINS1 HADH DLK2 ZNF451 DR1 AIMP2
HAND2 TNFRSF4 CLDN18 CPS1 FPGT DIAPH1 AP4E1 CTNND1 GCAT H2BC8 EVA1B DAAM2 SESN1 ETV5 SOCS2 CROCC DEPDC5 OXCT1 ACAT1 RPA1 PSMG1 DAG1 AMBN GRIN1 C2
CALM3 JMJD6 FDFT1 CUL4B CPS1-IT1 CACNA1I ABHD3 CYP1A1 DHRS2 NALF2 DCK AHNAK ETS2 CRYAB FXR1 ASAP3 SUGCT ATXN7L1 TRIM2 NTRK2 BUB1 CSGALNACT2 IL6 HOXB6 RTN2
CCDC93 HADHB HS3ST1 RADX CHD4 PPP1R17 VCAN CLEC4M PAPPA2 GALR3 DKC1 FAM114A2 BIRC2 FBN2
